Organism: Homo sapiens
Source: CM4AI KOLF21J CRISPRi Gene Perturbation Atlas, Harmonizome

Up-regulated genes (232):
ACSBG2, ACSM5, ADAM17, AIPL1, AKNAD1, AKR7L, AKT2, ALOX15, ANKRD33, APOD, ARHGAP21, ARL13A, ARR3, ARSH, ASB10, ASDURF, ATP6V0D2, BNIP5, C10orf71, C13orf46, C15orf62, C1QTNF9, C20orf204, C3orf22, C8G,
C8orf48, CA6, CAMK2A, CATIP, CCDC6, CDH10, CDHR5, CEACAM20, CHMP2B, CHRM4, CIMAP1A, CIMIP2A, CLCNKA, CLDND1, CLEC18B, CLEC4C, CMTR2, COL20A1, COLEC10, COMMD4, CPO, CWC27, CXCR6, CYSLTR1, DHRS2,
DLL4, DNAAF11, DOK2, DOK7, DPP10, DPYSL4, DRD4, DSC1, DTNBP1, DUT, EFCAB12, EIF2S3B, EIF4B, EPHA10, ERFL, ERMN, EZHIP, F2, FAM163A, FAM9B, FETUB, FGF6, FGF9, FIGN, FLRT3,
FNDC8, FSCN2, GALNT5, GATA5, GDNF, GGTA1, GLUD2, GNGT2, GPR150, GPR17, GPRC6A, GRAP, GRIA3, GRIN1, GYPB, H4C14, HBD, HES2, HSPB6, HTD2, IFNL4, IGFBP7, IL10RA, IL21R, KCNRG,
KLHL33, KRT17, KRT19, LAMP5, LCN9, LIF, LPA, LPO, LRRTM2, LTA4H, LVRN, LYPD5, MAP1LC3C, MAT2A, MB, MC4R, MEIG1, MELTF, MEOX1, MIA2, MIIP, MLLT6, MLN, MMP10, MUSK,
MYCBP2, MYOC, NCR3, NECTIN4, NEDD9, NFAM1, NHP2, NMD3, NMUR2, NPFF, NPY2R, NR1H4, NR2F2, NUPR1, NXPH3, ODAPH, OPCML, OR10G3, OR13A1, OR1L8, OR2B6, PASD1, PDE3A, PDILT, PEAK3,
PET117, PHF12, PLA2G4E, PLAAT4, PLEK2, PLK3, PLPP4, PLPPR4, PMCH, PRB4, PRG3, PRIM2, PRKAG3, PROX2, PSD4, PSORS1C1, PTPN1, RAD23A, RAET1G, RBM6, RGPD1, RHOC, RIN2, RLN3, RNF227,
ROPN1L, RP9, RPE65, RTL8C, SASH3, SBF1, SCN3A, SGCZ, SH2D7, SHISA8, SIRAL1, SLC15A5, SLC17A2, SLC22A1, SLC22A10, SLC23A3, SLC25A19, SLC31A2, SLC32A1, SLC46A3, SLFN11, SMIM5, SNN, SORL1, SPATA25,
SPATA3, SPATC1, SPDYE9, SPNS2, SUN1, TAF9B, TBPL2, TECTA, TLR6, TM7SF2, TMEM121, TMEM150B, TMEM156, TMEM212, TMEM229A, TMPRSS3, TMPRSS4, TMPRSS6, TNIP3, TPSD1, TRPM1, TTC21A, TUBB1, TYRP1, UCN,
USP38, WFDC8, XPNPEP2, ZBP1, ZC3H12A, ZMYND15, ZNF705D

Silenced gene: TDRD5
